K562 DISULFIRAM 100NM 24H
Homo sapiens, Enrichr library Sciplex Drug Perturbation Signatures 2025

Set type: genes differentially expressed after treatment with a drug or compound
Resource: https://jaspar.elixir.no/

Up-regulated or higher (498):
AAK1, ABCC4, ABLIM3, ABO, ACACA, ACSBG1, ACTG1, ACTN4, ADAMTS14, ADGRV1, AGAP1, AK1, AKAP12, AKAP9, AMBRA1, ANAPC10, ANGPT1, ANTXR2, AP1G1, ARHGAP11B, ARHGAP24, ARHGAP5, ARHGAP6, ARHGEF2, ASH1L,
ASXL2, ATAD2, ATE1, ATM, ATP11B, ATP2B4, ATP5MC3, ATXN2L, BABAM2, BCL2L1, BCLAF1, BCOR, BLCAP, BLTP3A, BMAL2, BMS1, BRCA2, CA8, CAPN2, CAPNS1, CARHSP1, CATSPERB, CAVIN1, CBFB, CBX3,
CCDC138, CCDC88A, CCT7, CD63, CDC27, CDC42, CDK19, CDK6, CDKAL1, CENPP, CEP295, CFH, CHAF1B, CHD4, CHD9, CHFR, CHPT1, CLASP1, CLEC16A, CLIP1, CLIP2, CLNS1A, CLSPN, CMBL, CMC1,
CMSS1, CNNM2, CNOT2, CNTN5, COASY, COMMD10, COX4I1, CPEB3, CPEB4, CPPED1, CRPPA, CTNND1, CUL3, CWC27, CYP20A1, CYRIB, DBF4, DCAF7, DDIT4, DDX10, DDX19A, DDX23, DDX56, DEK, DHCR7,
DIAPH3, DIP2B, DIPK2A, DNAJC10, DNAJC11, DYRK1A, E2F3, ECE1, ECT2, EDC3, EEF2, EFTUD2, EGFL7, EIF3A, EIF3B, EIF3K, EIF3M, EIF4B, EIF6, ELAPOR2, ELL2, EPS15, EXO1, EXOC4, EZH2,
FAF1, FAM133B, FAM178B, FANCC, FARSA, FBXO34, FER, FERMT3, FIRRM, FNBP1, FNDC3B, FOXK1, FUBP1, FUBP3, FUS, FYCO1, GAB2, GABRG3, GALNT10, GANAB, GATD1, GFOD1, GK5, GLYAT, GMPR,
GMPS, GNAQ, GNL3L, GOLGA2, GOLIM4, GON4L, GPATCH1, GPATCH8, GPR137, GSE1, GTPBP4, H3-3A, H3-3B, HAT1, HBG1, HBG2, HCFC1, HDAC3, HERC2, HERC4, HIP1, HNRNPA3, HSP90AA1, HSP90AB1, HSPA5,
IARS1, IARS2, ICE2, IGF2BP1, IKBKB, IMMP2L, IQGAP2, ITGB1, KAT6A, KATNBL1, KAZN, KCNQ5, KDM4A, KIAA1958, KIF13A, KIF18B, KIF2A, KIF4A, KLHDC10, KLHDC4, KMT2A, KMT2C, KRT8, LAMB1, LARS1,
LCP2, LDHD, LIN28B, LNPEP, LRP6, LRPPRC, LRRC61, LSR, LYN, LYZ, MACC1, MAGI3, MAP3K2, MAP3K5, MAPK1, MAPK8, MAPKAP1, MARK2, MBOAT2, MBTD1, MCUR1, MDK, MDN1, MED13L, METTL15,
MGA, MGAT5, MKLN1, MMS22L, MMUT, MORF4L2, MRPL20, MRPS18B, MRPS31, MSH3, MSMO1, MTDH, MTHFD1L, MYEOV, MYO1F, MYO3B, NAA15, NAA25, NAP1L4, NBAS, NCAPG2, NDRG1, NEMF, NEMP1, NFATC2IP,
NFATC3, NFIA, NGLY1, NIBAN1, NIPAL3, NPC1, NPM1, NSD2, NSD3, NT5C3A, NUCKS1, NUP155, NUP43, NUP58, NUP62, ODF2, ODR4, OGA, ORAI2, ORC3, P2RX1, PA2G4, PARD3, PARP12, PAXIP1,
PCNT, PDPR, PDZD2, PGK1, PGM2L1, PGPEP1, PHGDH, PHIP, PHTF2, PICALM, PIK3CB, PIP4K2A, PLCG1, PLEKHA5, PLIN3, PMEPA1, PMM2, PMPCA, POLK, PPHLN1, PPIG, PPM1E, PPM1F, PPP1CC, PPP1R12A,
PPP1R9B, PPP2CB, PPP6R2, PPP6R3, PRDX5, PRELID2, PRKCB, PRKDC, PRKN, PRPF8, PSMD8, PTCD3, PTGES3, PTK2, PTP4A2, PTPN7, PUM2, PURB, QKI, QRICH1, R3HDM2, RAB27B, RAB31, RALA, RAPGEF1,
RB1CC1, RBM39, RBMX, RFC2, RHOG, RHOQ, RILPL2, RNF149, RNF215, RNGTT, RO60, RORA, RPL12, RPL13A, RPL15, RPL32, RPL4, RPL5, RPL7, RPS11, RPS2, RPS29, RPS6KB1, RPS6KC1, RPS8,
RPS9, RPTOR, RRAD, RRAS2, RSBN1L, RUNX1, SACK1A, SAE1, SAMD8, SBNO1, SCAF11, SDC3, SDHA, SEL1L3, SENP7, SERBP1, SERPINA2, SERPINB9, SF3B1, SFMBT2, SFSWAP, SHCBP1, SKA2, SLC20A1, SLC25A3,
SLC25A42, SLC2A13, SLC2A3, SLC3A2, SMAP2, SMARCA4, SMARCC2, SMG1, SMIM44, SNRNP40, SNU13, SORCS1, SOS1, SPAG9, SPC24, SPHK2, SPIDR, SPPL2A, SPTA1, SQLE, SRFBP1, SRRM2, SSB, SSR2, ST13,
ST6GAL1, STAM, STAT5B, STAU2, STIL, STK38, STX17, SUCLG1, SUGP2, SUPT3H, SYNRG, TANGO2, TANK, TAOK1, TBK1, TBL1X, TBL1XR1, TCEA1, TCF12, TEX9, TFB2M, TGFB1, TGOLN2, THOC2, TIMM23,
TMBIM6, TMEM108, TMEM117, TMEM230, TMEM41A, TNFAIP8, TNPO2, TNRC6A, TNRC6B, TOP2A, TOP2B, TOR1AIP2, TPI1, TPR, TRA2A, TRAK1, TRIM24, TRIM27, TRIM44, TRIT1, TSC22D1, TSC22D2, TSEN2, TTC17, TXNDC12,
TXNIP, UBAC2, UBE2B, UBE2G2, UBE2H, UBN2, UBQLN1, UHMK1, UIMC1, UNC5B, UNKL, UQCRH, USP20, USP8, UTRN, UXS1, VASP, VCL, VHL, VIM, VIRMA, VKORC1L1, VPS41, VPS72, VWA8,
VWDE, WDR70, WWC2, WWOX, XPC, XPO1, XPO4, YIPF5, YWHAB, YWHAG, YY1, ZC3HAV1, ZEB2, ZMYM5, ZNF121, ZNF251, ZNF566, ZNF791, ZNRF1, ZNRF3, ZRANB2, ZRANB3, ZZZ3

Down-regulated or lower (500):
AARS1, ABCB9, ABCC5, ABHD2, ABHD5, ABL1, ABL2, ACAP2, ACBD6, ACLY, ACOT9, ACSS2, ACTN1, ADAM17, ADAMTS3, ADGRB3, AFF1, AGFG1, AGO3, AGPAT4, AHNAK, AK2, AKR1A1, ANK1, ANK3,
ANKLE2, ANKRD17, ANKRD27, ANLN, ANO10, AOPEP, AP3D1, ARB2A, ARF1, ARHGAP18, ARID1B, ARID2, ARID4B, ARL15, ARL8B, ASAP1, ASPM, ATF7IP2, ATP11C, ATP1B3, ATP2B1, ATP5F1A, ATP9B, ATRX, BCAS3,
BCAT1, BCR, BICRAL, BIN3, BLVRB, BMP2K, BPNT1, BRAF, BRIP1, BRWD1, BTAF1, BTRC, CALN1, CAMKK2, CBFA2T2, CBX1, CCNF, CCNI, CCNY, CCT4, CDC45, CDK13, CDYL, CEP350, CEP57L1,
CEP85, CEP85L, CFDP1, CHD1, CIRSR, CKB, CLASP2, CLTC, CMIP, COP1, COPB1, CORO1C, CPSF2, CRADD, CREBBP, CSE1L, CSNK2A2, CTNNA1, CTPS2, CTSH, CUL4A, CUX1, DBN1, DCHS2, DCP1A,
DDI2, DDX17, DHX15, DHX29, DIAPH1, DIS3L2, DMD, DNAJC5, DNMBP, DSTYK, DYNC1H1, DYNC1I2, ECPAS, EGLN3, EIF1, EIF4G1, ELF2, EML4, ENO1, ERGIC1, ERO1A, ESYT1, ETFA, EVL, EXOC6,
EXOSC1, EZR, FAM168A, FANCD2, FANCI, FBXO11, FBXO28, FBXW7, FGF13, FKBP5, FNDC3A, FOXP1, FTO, GALNT1, GARRE1, GART, GCLM, GIGYF2, GLS2, GLUL, GLYR1, GNPDA1, GOLGA4, GPBP1, GPHRA,
GSPT1, GTF2H1, GTF2I, H2BC15, HBZ, HDAC4, HECTD1, HECTD4, HERC1, HIVEP1, HMGCR, HMGCS1, HNRNPA2B1, HS2ST1, HYCC2, IGF2BP2, IGF2BP3, INTS6L, IPO5, IPO7, IQGAP1, ITPK1, JARID2, JMJD1C, KCMF1,
KDM2A, KDM4B, KDM5A, KDM5B, KHDC4, KHDRBS1, KIF1B, KIF21A, KLHL5, KMT2E, KNL1, KPNA6, KRIT1, KSR1, KTN1, KYAT1, KYNU, LARP1B, LDHB, LDLR, LEO1, LIMS1, LIN54, LIN9, LONP2,
LPIN1, LRP12, LRRFIP2, LSG1, LSM12, LUC7L, MACF1, MAN1A1, MAP1B, MAP2K5, MARCHF3, MARCHF6, MARK4, MBD5, MBNL2, MBOAT7, MCAM, MCM8, MDM2, MECP2, MED13, MED4, METTL8, MIA3, MIB1,
MIMS1, MITF, MKI67, MKRN1, MLH1, MPZL1, MRPL13, MRPS27, MRTO4, MSI2, MSN, MTCL1, MTCL2, MTFR1, MTHFR, MTM1, MTMR3, MTOR, MTX2, MYLIP, MYO18B, MZF1, N4BP2L2, NALF1, NBR1,
NCALD, NCOA2, NCOA3, NDFIP1, NDRG3, NDUFV1, NEDD4, NF1, NFAT5, NFE2, NFX1, NIPBL, NKTR, NNT, NOC2L, NPEPPS, NR6A1, NRDC, NSUN4, NT5DC1, NUFIP2, NUSAP1, NVL, OSBPL6, OTUD7B,
PACS1, PAFAH1B1, PAIP2, PANK3, PARN, PCNX4, PCYT1A, PDLIM5, PDPK1, PDS5A, PDSS2, PFKFB3, PHACTR2, PHACTR4, PHF3, PHKB, PHTF1, PHYKPL, PI4KA, PIBF1, PIEZO1, PIGU, PIK3C3, PIP5K1B, PKIB,
PKN2, PLCB1, PLEKHM2, PNPT1, POLA2, POLG2, POLR2L, PPP1R21, PPP2R2A, PPP2R5C, PPP2R5E, PRAME, PRDX1, PRKAA1, PRKAR2A, PRKAR2B, PRKCA, PRKCSH, PROC, PRPF40A, PRRC2A, PSMD5, PTGER3, PTH2R, R3HDM1,
RAB10, RAB11FIP1, RAB1A, RAB27A, RAB5A, RAB6A, RAB7A, RABGAP1L, RAI14, RANBP10, RARS1, RBBP6, RERE, REV3L, RHOT1, RNF217, ROCK2, RPL28, RPL30, RPL8, RPLP2, RPS18, RPS19, RPS6KA3, RRBP1,
RSL24D1, RTL10, SAMD4A, SAMSN1, SASS6, SATB2, SCAF8, SCARB1, SCFD1, SCN9A, SEC13, SEC31A, SEPTIN9, SERGEF, SETD2, SETD5, SETX, SGMS1, SH2B3, SH3BP5, SHPRH, SKP1, SLC10A7, SLC22A4, SLC25A21,
SLC25A23, SLC25A43, SLC30A9, SLC38A2, SLC39A11, SLC6A4, SLC6A6, SLC6A8, SLC7A11, SLTM, SMAD2, SMC1A, SMCHD1, SMURF2, SND1, SNRNP70, SNX9, SORT1, SPPL3, SPRED2, SPTB, SQSTM1, SREK1, SRPK1, SRPK2,
SRRM1, SRSF4, SSBP4, SSH2, SSR1, ST3GAL2, ST3GAL3, STAT3, STK11, STRBP, STT3A, STX5, SUSD6, SYNGAP1, SYNJ2, SYTL2, TAB2, TAC4, TAF12, TAF15, TAPBP, TARS3, TBCE, TEAD1, TENM1,
TET1, TET2, TFRC, THRAP3, TM7SF3, TMEM158, TMEM245, TMEM38B, TMEM87A, TNIK, TNPO3, TOPBP1, TPM3, TRAM2, TRIM33, TRMU, TRPC4AP, TRRAP, TSLIG1, TTC28, TUT4, TXNRD1, UBAP1, UBE2D2, UBE2D3,
UBE2G1, UBE2K, UBE2N, UBE2O, UBE3D, UBN1, UBR5, UBTF, UNC13D, UPF3B, UQCRC1, USP25, USP32, USP34, USP47, USP48, USP9X, VMP1, VPS13B, VPS13C, VPS54, VPS8, VRK2, VTA1, WAC,
WDR7, WIPI2, WNK1, XRN1, YES1, YIF1B, ZC3H4, ZC3H8, ZCCHC10, ZCCHC2, ZFAND6, ZFC3H1, ZFPM2, ZFYVE28, ZKSCAN1, ZMYM2, ZMYM4, ZNF124, ZNF146, ZNF586, ZNF609, ZNF611, ZNF638, ZNF804B, ZNHIT6
